Pathway: p53
Organism: Homo sapiens
Source: PROGENy, expression response to pathway perturbation

Most responsive genes, best first:
1. Up: GLS2, MDM2, ZNF79, FDXR, LCE1B, FAS, CABYR, SESN1, PIDD1, TP53I3, ABCA12, SMIM10L2A, DNAI3, CDKN1A, SPATA18, CES2, CDIP1, RETSAT, PRKAB1, CYP4F2, KLHDC7A, GPR87, POLH, XPC, PPM1D, ANKRA2, PADI4, NECTIN4, SLC52A1, PHLDA3, DDB2, RRM2B, EDA2R, ZNF337, MUC19, TNFRSF10B, FBXW7, CLCA2, ZMAT3, TMEM63B, SCN3B, DRAXIN, SERPINB5, RPS27L, FAM13C, DGKA, TIGAR, ACER2, TP53INP1, STX6, BLOC1S2, CMBL, SRGAP3, CLTRN, GRIN2C, CYFIP2, TRIAP1, ISCU, CCDC90B, NADSYN1, ZNF561, ZSCAN4, INPP1, LINC02875, SPMIP9, PGAP1, NBEAP1, CSTA, DQX1, PGF, GRHL3, C2orf66, FBXO22, ANKRD20A12P, KANK3, RINL, AK1, CYSRT1, GDF15, GRIP2, EFNB1, AKR1B10, CEL, PLTP, SLC44A5, EI24, CSMD3, RTL5, PDE6C, CARNS1, LCE1C, LCE1A, TREM2, GDF9, NHLH2, SLC25A45, TYMSOS, TMEM68, CYGB, PHLDB3, BTG2, CLP1, ULBP2, MON2, APAF1, NOPCHAP1, MR1, BTBD10, NLRX1, INPP5D, TCERG1L, APOBEC3C, SNX32, BLCAP, IKBIP, TRIM3, DORIP1, HEPACAM, RASAL1, ATP6AP2, ZNF385A, TRIML2, HOXC13, EPPK1, GADD45A, RALGDS, PADI3, NSG1, LCE1F, SULF2, CEP85L, PPM1J, CCDC63, ZFPM1, DUSP14, TAB3, HS3ST4, HES2, TSPAN11, RBFOX3, PLCL2, HCAR2, PARD6G, SUGCT, VWCE, DNAJC18, SLC30A1, XG, WFDC5, FLYWCH1, DPYSL4, NEURL2, HHAT, BAX, TSGA10, DSC3, PLCXD2, CHRNA3, C7orf57, PLK3, AGBL5, CEP170B, GNGT2, CCNK, MLF2, LRP10, ARVCF, REEP2, BBS7, KLC3, RNASE7, CDH10, CFHR4, ALOX5, CERS5, COQ8A, LACC1, RALGAPB, KLHL30, ABHD4, SLC12A4, MED23, PHYH, SCN2A, ACTA2, BBS4, TRAF4, CSNK1G1, GSTA2, LYRM9, TP53, ANXA4, RAI2, EGFLAM, STXBP3, CPT2, APLP1, TRIM35, ZFYVE1, OR52N4, DENND2C, CXCR2, SYTL1, PAK5, CST3, IGDCC4, TAF3, SESN2, PLCD1, ZNF440, FAM210B, FRMD8, RGMA, CLEC17A, AMZ2, GAL3ST4, DUSP11, CCS, GLTP, MRPL39, EML2, PTPRU, PORCN, TNFRSF14, F5, TMEM52, MAST4, HS3ST6, ZBBX, SLC35D1, ZNF767P, KEL, BTBD19, CES3, ABCA1, SPATA25, EPS8L2, MICALL1, RBM38, BRMS1L, SCN4B, SGK2, DOCK8-AS1, DHRS7, RABGGTA, HAP1, FAM98C, LRP2BP, PTCHD4, ADCYAP1R1, PROM2, RHAG, FITM2, SUSD6, NATD1, TNFRSF10C, CRYAB, MAEL, GAST, KIF17, NLRP5, TEAD3, FLG, CEACAM1, TAFA2, FAM43B, ALS2CL, LCAT, CCNG1, LPIN3, CFAP74, SLC35E3, TEP1, CLN8, NTPCR, RFNG, TGM4, MRPL49, GALR2, GM2A, AEN, NEXN-AS1, CYP3A43, GASK1B, IFT20, AADAC, DUOX1, ABCG4, CASP10, SERTAD1, FUCA1, SMTNL2, SEMA3G, CD163L1, WRAP73, MYOM1, ZNF423, MFSD4A, POMZP3, LONP2, NTN1, VPS37D
2. Down: STAG1, NRF1, ARHGAP11A, ZNF83, CCDC150, CDKAL1, SKA3, CENPF, CEP128, H2AX, CWF19L1, G2E3, CLSPN, TICRR, ZBTB2, MTFR2, INCENP, RSRC1, PLK1, NSD3, BUB1, ALMS1, WDR76, CEP295, ING5, SGO1, ZDHHC6, CENPI, TRIM59, PLA2G2A, KIF18A, GPSM2, MIS18BP1, ZDHHC15, MSH6, ELP4, MTBP, SMC4, PEX14, NSD2, DIAPH3, RNF216, GEN1, FANCC, SPIN1, SMC3, KNL1, FANCD2, GPX8, KLHL23, KPNB1, H2AC4, PRIM2, KIF22, CCDC14, UBE2D2, CIP2A, GAS2L3, STIL, TMPO, BRCA1, SLF1, CCNF, USP28, PKP4, SCLT1, PDS5B, TBL1XR1, MPHOSPH9, HNRNPDL, NIN, MKI67, THOC2, POLA1, CENPL, ZGRF1, CENPA, TDRD3, LZIC, MCPH1, CEP57L1, BARD1, DIAPH2, SMARCC1, BORA, AURKA, PIF1, KIFC1, PDS5A, CASP2, BUD13, TCHP, CDC25C, TPX2, NUP98, ANP32B, RPGRIP1L, SMCHD1, TNPO3, ZMYND11, CAPRIN1, SKA1, PLK4, MCM8, PAPOLA, CCDC77, ESCO2, LAS2, CTCF, DEPDC1, EWSR1, ANP32E, PARP2, SPATS2, POLD3, H2BC14, SEPHS1, PRR11, KIF23, ZMYM1, SASS6, CENPO, BRIP1, FUT8, H2AC20, FAF1, QSER1, PARD3, WDHD1, INTS7, FIGN, CDCA3, NCAPH, RAD21, CCNA2, NAPEPLD, MIS18A, ICE2, H2BC7, CDC25B, CDC27, GRK6, KIF11, CPAP, SLC25A40, ARL6IP6, MELK, KIF4A, NCAPD2, GSTCD, ARHGAP11B, CHEK2, SSX2IP, NFIB, GEMIN2, SAE1, CHAF1A, CCNB1, MT-ND4, GTF2IRD1, NEIL3, DCLRE1A, CEP85, SGO2, KIF14, LRBA, PIP4K2A, DCAF1, PATZ1, RNGTT, CBX3, PPP6R3, TRRAP, FANCM, HNRNPA0, FANCF, MNS1, KIF2C, MIPOL1, ANKRD27, HNRNPU, NONO, RBL1, LARP4B, ATAD5, HNRNPR, ZNF639, CIT, MBNL1, ZNF609, ATP6V0A2, POLQ, DDX10, FAM161A, CHEK1, NME7, ZMYM4, CFDP1